BRD-K88573743_A443654_MDAMB231_3_h_3.33_um
Homo sapiens, Harmonizome dataset LINCS L1000 CMAP Signatures of Differentially Expressed Genes for Small Molecules

Set type: small molecule perturbation
Association: gene-small molecule associations by differential expression of gene following small molecule perturbation
Measurement: gene expression by L1000 assay

Increased expression (49):
EIF2S3, ARL6IP5, PAM, NPR3, MAGEA6, SERPINE2, CCPG1, PLCB1, MAGEA3, TCF4, ABCG1, 1060P11.3, TFPI2, SEL1L3, FOLR1, CETN2, TFPI, COL3A1, NLRP2, NRP1, SPAG16, POSTN, DMD, GPM6A, KRT7,
LIMCH1, HPGD, ALDH5A1, EIF5A, NNMT, FHL1, KCNMA1, CRYAB, SLC1A1, GPX3, HOXC10, FKBP1B, H1-2, CIDEB, PSPH, LTBP3, ME1, ITM2A, TGFB1I1, RBKS, MAOA, TTC3, PROM1, PECR

Decreased expression (123):
KLHL21, CCNF, FEM1B, SUCO, NEFM, NOTCH2NLA, DNAJB1, MARCKSL1, CD24, MYC, PLK2, BCL10, SFRP4, BMP4, HOXA1, HES1, FBXO5, GREB1, NUP58, ZFAND5, POLR1C, SLC30A1, FOXO1, MED17, DUSP2,
AURKA, GATA6, TNFAIP3, KLF4, PRDM2, LEF1, ID1, FAS, SIK1, ISG20L2, XBP1, TP53BP2, TBP, HEXIM1, GDF15, ZNF12, TOB2, RYBP, SMAD3, WEE1, NR4A2, EIF4A1, NUP62, NFKBIA, JADE2,
BTG1, TLE1, DUSP5, FOSL1, SERTAD2, RAP2B, MAFF, JUNB, IER5, SNAI2, TGIF1, DUSP1, TENT5A, GPM6B, TUBB2A, ZFP36L2, S100A10, NET1, SMAD7, AHR, LDLR, GADD45A, KLF10, HMGCS1, DDIT4,
ARL4A, CXCR4, MTF2, IER2, NRIP1, CDC25A, BTG2, ARL4C, SGK1, KDM3A, NFIL3, BAG3, CDKN1A, DUSP6, BAMBI, DUSP4, TFAP2C, MCL1, MED13, RBM15, SOCS1, CCNE2, ADM, PTGDS, ISG20,
INSIG1, JUN, MAT2A, PARP8, FBXL12, CEBPB, DCLK1, FOXO3, DKK1, PHLDA1, TARP, PTGER4, GNAS, TIPARP, PMAIP1, TRIM36, FZD7, ADO, EIF5, IER3, TSC22D2, RHOB, CDCA4
